# BRD-K77830450_forskolin_HA1E_24.0_h_10.0_um

Organism: Homo sapiens
Source: Harmonizome dataset LINCS L1000 CMAP Signatures of Differentially Expressed Genes for Small Molecules
Set type: small molecule perturbation
Association: gene-small molecule associations by differential expression of gene following small molecule perturbation
Measurement: gene expression by L1000 assay

Increased expression (64):
H1-0 CD24 AZGP1 LPAR6 MMP9 BLNK IFITM2 DLK1 CEBPD TMSB15A PDLIM5 CD55 MMP7 SFRP1 IGFBP2 COCH KRT23 CKB SERPINB1 EIF2S3 PDE4B NBEA CD200 FGFR2 SORL1
IFITM1 DUSP4 IGF1R ISYNA1 AQP1 ANO1 GABRP A2M LPAR2 TNFSF10 PTK2 S100A8 CRISP3 IGF2BP3 NPTX2 TRPS1 PRAME ISOC1 CRABP1 CREM IGFBP5 GSTA1 MGP PCP4 GAL
IFITM3 LYZ RGS2 COL2A1 TBL1X EPAS1 SLC27A6 RGCC SMARCA1 ARG2 1060P11.3 FOLR1 CXCL13 PROM1

Decreased expression (33):
ADM, AP1S2, C6orf62, CASP7, CCL2, CELF2, CRIP1, CXCL8, CYP51A1, DHRS2, DLC1, FADS1, GADD45A, GMFB, HMGCS1, ID2, ITM2A, LDLR, MAPK6, NAT1, NFKBIA, NME1, P4HA2, PLAU, PTX3,
SCD, SCG5, SEC22B, SLC2A6, SPAG4, THY1, TNC, TNIP1
